Organism: Homo sapiens
Source: Harmonizome dataset LINCS L1000 CMAP Signatures of Differentially Expressed Genes for Small Molecules
Set type: small molecule perturbation
Association: gene-small molecule associations by differential expression of gene following small molecule perturbation
Measurement: gene expression by L1000 assay

Increased expression (49):
- RNMT (RNA guanine-7 methyltransferase)
- DDIT4 (DNA damage inducible transcript 4)
- COL5A1 (collagen type V alpha 1 chain)
- PTX3 (pentraxin 3)
- AREG (amphiregulin)
- G0S2 (G0/G1 switch 2)
- FOSL1 (FOS like 1, AP-1 transcription factor subunit)
- SERPINA3 (serpin family A member 3)
- PLOD2 (procollagen-lysine,2-oxoglutarate 5-dioxygenase 2)
- BNIP3 (BCL2 interacting protein 3)
- ITGA5 (integrin subunit alpha 5)
- TTC3 (tetratricopeptide repeat domain 3)
- COL11A1 (collagen type XI alpha 1 chain)
- VSIG4 (V-set and immunoglobulin domain containing 4)
- HMOX1 (heme oxygenase 1)
- ALOX5 (arachidonate 5-lipoxygenase)
- SERPINE1 (serpin family E member 1)
- GBE1 (1,4-alpha-glucan branching enzyme 1)
- MT1X (metallothionein 1X)
- KDM3A (lysine demethylase 3A)
- PDLIM4 (PDZ and LIM domain 4)
- SLC16A3 (solute carrier family 16 member 3)
- P4HA2 (prolyl 4-hydroxylase subunit alpha 2)
- IGFBP3 (insulin like growth factor binding protein 3)
- RIOK3 (RIO kinase 3)
- MXI1 (MAX interactor 1, dimerization protein)
- HK2 (hexokinase 2)
- CD163 (CD163 molecule)
- VCAN (versican)
- ALDOC (aldolase, fructose-bisphosphate C)
- CD55 (CD55 molecule (Cromer blood group))
- PER1 (period circadian regulator 1)
- PFKFB3 (6-phosphofructo-2-kinase/fructose-2,6-biphosphatase 3)
- CXCL8 (C-X-C motif chemokine ligand 8)
- ICAM1 (intercellular adhesion molecule 1)
- BNIP3L (BCL2 interacting protein 3 like)
- THBS1 (thrombospondin 1)
- BTG2 (BTG anti-proliferation factor 2)
- P4HA1 (prolyl 4-hydroxylase subunit alpha 1)
- BHLHE40 (basic helix-loop-helix family member e40)
- PDK1 (pyruvate dehydrogenase kinase 1)
- EGLN1 (egl-9 family hypoxia inducible factor 1)
- EMP1 (epithelial membrane protein 1)
- S100A9 (S100 calcium binding protein A9)
- 1060P11.3
- TXNIP (thioredoxin interacting protein)
- SPAG4 (sperm associated antigen 4)
- LOX (lysyl oxidase)
- CHIC2 (cysteine rich hydrophobic domain 2)

Decreased expression (36):
- METRN (meteorin, glial cell differentiation regulator)
- SWAP70 (switching B cell complex subunit SWAP70)
- PEBP1 (phosphatidylethanolamine binding protein 1)
- MID1 (midline 1)
- SPINK1 (serine peptidase inhibitor Kazal type 1)
- GPR37 (G protein-coupled receptor 37)
- CDC25B (cell division cycle 25B)
- BEX3 (brain expressed X-linked 3)
- RGS5 (regulator of G protein signaling 5)
- HOPX (HOP homeobox)
- QPRT (quinolinate phosphoribosyltransferase)
- CEACAM5 (CEA cell adhesion molecule 5)
- GDPD5 (glycerophosphodiester phosphodiesterase domain containing 5)
- PRG2 (proteoglycan 2, pro eosinophil major basic protein)
- CLC (Charcot-Leyden crystal galectin)
- LXN (latexin)
- PLS3 (plastin 3)
- MAP7 (microtubule associated protein 7)
- SOX9 (SRY-box transcription factor 9)
- ID1 (inhibitor of DNA binding 1)
- TMEM14A (transmembrane protein 14A)
- IFITM1 (interferon induced transmembrane protein 1)
- LYZ (lysozyme)
- ENPP2 (ectonucleotide pyrophosphatase/phosphodiesterase 2)
- DNAJB6 (DnaJ heat shock protein family (Hsp40) member B6)
- TARBP1 (tRNA guanosine 2 -O-methyltransferase TARBP1)
- POLE2 (DNA polymerase epsilon 2, accessory subunit)
- ISG15 (ISG15 ubiquitin like modifier)
- PWP1 (PWP1 homolog, endonuclein)
- ADAMDEC1 (ADAM like decysin 1)
- S100A10 (S100 calcium binding protein A10)
- DCK (deoxycytidine kinase)
- PAWR (pro-apoptotic WT1 regulator)
- CPA3 (carboxypeptidase A3)
- HLA-DQA1 (major histocompatibility complex, class II, DQ alpha 1)
- PIN1 (peptidylprolyl cis/trans isomerase, NIMA-interacting 1)

Gene set: BRD-K23149109_-666_HEPG2_6.0_h_10.0_um
